BRD-K25340465_OSI-930_HA1E_24_h_1.11_um
Homo sapiens, Harmonizome dataset LINCS L1000 CMAP Signatures of Differentially Expressed Genes for Small Molecules

Set type: small molecule perturbation
Association: gene-small molecule associations by differential expression of gene following small molecule perturbation
Measurement: gene expression by L1000 assay

Increased expression (39):
FBN2, XPO7, NELL2, S100P, AHNAK2, KAZN, FGFR2, SRGN, HMGA2, NETO2, FJX1, PLAT, ITPR3, MUC5B, ZNF318, MSLN, MRPS2, HPCAL1, PITPNC1, KRAS, 1060P11.3, CCNE2, CA12, DEFA5, GLRX,
PRR15L, TOR4A, ZNF185, ALDH3B1, LAPTM4B, NFE2L2, P2RX5, ITGA6, SLC30A1, EVI2A, TSPAN5, CXCL1, PTX3, FABP5

Decreased expression (97):
CADM1, PBX3, IPO13, EIF5A, GSN, GSTM3, INSR, CALD1, AQP1, A2M, CDC42BPA, SORBS1, MYH11, ACSL3, NFKBIA, COBLL1, CST7, PDLIM5, IGFBP3, HMGCS1, HBB, CPE, ICAM1, MSMO1, PLOD2,
PPP1R1A, COL1A2, PRELP, FDFT1, ITM2A, ASPN, COX7A1, CYB5A, SPARC, GNA11, CYP51A1, ETS1, FILIP1L, TPM2, TFAP2B, ALDH1A3, HERPUD1, GPX3, NIBAN1, FADS1, ZIC1, PICALM, COL3A1, CCN2, DCN,
SLC39A6, COL15A1, NKX3-1, IL32, APOD, INSIG1, TMEM47, LUM, ZNF589, CYP1B1, RGS5, THBS2, SNX7, SCD, MXRA5, G0S2, TIMP3, PEG10, GPNMB, CALM1, DBI, DPT, PLPP1, CCL2, COL5A2,
BHLHE40, MGP, PLN, TNS1, GLUL, TNFAIP3, VTCN1, BGN, EDN1, COMP, DPYSL3, IER3, EPAS1, ELN, SC5D, APOE, DHCR7, SQLE, SULF1, PALLD, GPRC5B, MEIS2
